# MERTK knockdown 96h A549

Organism: Homo sapiens
Source: Enrichr library L1000 Kinase and GPCR Perturbations
Set type: genes differentially expressed after knockdown, knockout, mutation or overexpression of the named gene
Resource: https://clue.io/

Up-regulated or higher (300):
GPR39, GPR88, STAM2, PDE1C, CFAP68, SPATA31F2P, MST1, RBP4, MCHR1, CBLIF, TMEM53, ADGB, LATS1, TRPC5, NKX2-5, RAB9BP1, RNF185, TSGA10, PPBPP2, RPL5, RPL3, KATNB1, LPAL2, LINC00837, RPL7,
IRGQ, EIF3A, TEX12, MAP4K5, BAIAP2, TRPM8, ZNF224, UCP1, ANKRD40CL, MAPK11, CRYGB, MOK, NXPH4, CDKL5, LNPEP, TLL2, ULK4, GPR137, FBXO4, AMELX, GFPT1, GAN, ITGB1, AKAP4, DOT1L,
USP29, GTPBP10, AGBL3, HABP2, DRD3, IFT52, ZNF234, PP14571, KRT36, ZNF674, DCAF17, FBXW10B, IVD, ZNF254, SLC25A30, TNFRSF25, MAP3K7, MC3R, ACAD10, OMP, HTR1D, LCT, PPP4R4, MEGF6, ZC3H7B,
ZBTB1, RBMXL2, MMP17, BTG4, CMKLR2, ZNF225, SNUPN, MSANTD2, SPICE1, FKBP4, MYL12A, KCNK13, IKZF3, AKIRIN2-AS1, NFKB2, GCM2, GLRA3, SIGLEC8, RPS6, MGC4859, PCDH7, REM1, MAP3K2, FOXI1, KRT84,
LOC257152, HIPK3, DUSP8, ZNF764, TCF12, PPARA, PNLIPRP1, PREX2, KIAA0087, CT62, OPRM1, C2orf72, AGBL2, SPO11, SMAD5-AS1, MS4A2, TMEM74B, PCDHA2, COL4A6, IFT56, GJA9, FAM13C, ID2B, ZNF471, BCL2L2,
BCO1, FOLH1B, DNASE1, NIN, EPHA3, RAB40A, FOXD3, GPX5, TULP1, ADAM5, TRPC4, CSTPP1, TTC12, CNR2, GUCA1B, ACAA1, PPEF2, ZBBX, NBR1, KNL1, ANO1, GLT8D1, N4BP2L2-IT2, SOX14, MSH4,
VPS50, FFAR3, ECE1, TPD52L1, GPR135, GOLGA5, FAM182B, RPS3, SMG7-AS1, ALDH6A1, PDE6C, HOXC13, TEX41, TEF, PAN2, MYO7B, CHRNA4, PADI4, HEXA-AS1, CYP2A7P1, MEP1A, PYGO1, TK2, BAZ2B, YTHDC1,
OR2J2, ACTL7A, KIF24, PCDHGA11, SLC43A1, RARB, ACOXL, PKP4, NPHP1, OR2B6, PRND, PTTG2, PTGER1, TAS2R9, CHD2, OSR2, NCS1, IKZF2, FETUB, F2RL2, KIAA1654, CAPN11, PER1, SLC20A2, PTGFR,
INSL6, ALOXE3, CRHR2, PGK2, PSG7, ZBTB33, IL21, IL17A, DIPK1A, OR7E24, PTPRJ, WSCD2, TXNRD3, NEU2, DPEP3, IRGC, FCGR1A, HCN4, XCR1, ZSCAN9, PIP4K2B, ABCA12, RPL13, APOC3, BPESC1,
HUWE1, PNISR, LHX1, TIGD6, ZNF3, RAB3GAP1, CYP4F8, SPATA31C2, CHRNB3, ELOA2, NXF2, H2BC15, HECW1, TREX2, RNF32, GALR2, EPHA5, HLA-DRB4, DIAPH2-AS1, HRC, ZFYVE9, PAX3, SOX1, OR10H2, PCDH11X,
LAMB4, CCT8L2, CRACDL, MAPK4, RPL19, RADX, GNAT3, PPP1R3A, PTPN21, SLC25A6, H4C4, HSD17B3, RAD51B, TRPC3, PHEX, MBTD1, CRYBA1, PNLIPRP2, LINC00339, MYCNOS, NMUR1, CYLC1, C5AR2, ZNF80, C14ORF56,
IFNA10, CLCA3P, GLUD2, FKRP, H3-4, XPNPEP1, IL18R1, RFC5, PIK3C2A, TEP1, CYP1A2, CCAR2, CATSPERB, RARS2, PRDM13, SOX30, RELB, HOXA2, CDY1, LY6G6E, PTH, TP63, GATA2, F2RL3, H4C6

Down-regulated or lower (300):
AAK1, ABHD8, ABO, ACSBG2, ACSL6, ADAM20, ADCYAP1R1, ADGRE3, ADRB2, AGPAT2, AKAP6, APC, AQP2, ARHGAP24, ARHGAP33, ARMH3, ASF1A, ASH2L, ATP5PO, BAP1, BATF3, BBS7, BCL2, BIN3-IT1, BMAL1,
BORA, BRCA2, C1orf105, C6orf47, CAMK2A, CAMKMT, CAMSAP1, CAPN15, CAPN6, CASP2, CC2D2B, CCDC134, CCIN, CD101, CD2BP2, CDCA8, CDHR2, CDK19, CDK5R1, CDK9, CDKL2, CEP15, CFAP70, CHRNA2, CIITA,
CLCN2, CLUL1, CPNE6, CPT2, CRLF3, CSNK1A1, CSNK1G2, CST8, CUBN, CXCR4, CYP19A1, CYP2R1, CYP7B1, DCTN4, DEF6, DOLK, DPF1, DUS4L, EDC4, EPB41L4A-DT, ERAL1, ERC2-IT1, ETV1, EXOG, EXOSC2,
FAM174C, FAM53C, FAM66D, FANCC, FBXL8, FOXO4, FSTL4, GABRR2, GALK1, GFRA2, GJD2, GLE1, GLRX2, GNAI1, GPR107, GRAP2, GRM6, GTF2A2, GTF3C4, GYPE, H2AC4, HBZ, HCRTR1, HERC1, HIF1AN,
HMGN5, HNRNPD, HNRNPU, HSD17B11, HSPA1L, HTATSF1, HTR1E, HUS1, ICE1, IFIT3, IFIT5, IFNAR2, IGHG1, ITGA2B, JRK, KAZALD1, KCNA3, KCNAB2, KCNF1, KCNH1, KCNJ12, KCNK7, KDELR3, KDM5B, KEL,
KIF5A, KIF5C, KIR3DL3, KIR3DX1, KLHL29, KPNA6, KRI1, KRT18, KRT35, LGALS1, LILRA1, LILRB1, LINC01565, LOC157627, LONRF3, LRRC61, LSM5, LTC4S, LZTS3, MAPKAPK3, MBOAT7, MED27, MIR600HG, MKRN3, MRM1,
MSH3, MSN, NAA15, NAA80, NCAPG, NCKIPSD, NENF, NIPBL, NKAIN1, NMNAT2, NOX5, NPAS2, NPTXR, NTRK3, NTSR1, NUDT6, NUP188, NUP214, NXT1, OCLM, OPRL1, OR10C1, OR7C1, PAGR1, PAIP1,
PART1, PDCL, PDE3A, PDE3B, PDK1, PECR, PFDN1, PHAF1, PHF20, PHTF2, PKD1, PKNOX1, PKNOX2, PLA2G3, PLEKHO2, PLK4, PLSCR3, POLH, POM121, PPFIA4, PPP1R26, PPP1R2C, PPP1R3D, PPRC1, PRAMEF11,
PRELID3A, PRKCD, PSPN, PTPN12, PTPN6, PTTG3P, QTGAL, RAB11FIP3, RAB3D, RABL3, RABL6, RCHY1, RECQL5, RFX2, RGN, RPS28, RRH, SCAND2P, SCIN, SETD1A, SETDB1, SH2D1A, SIRPB1, SLC13A1, SLC18A1,
SLC22A11, SLC22A6, SLC27A5, SLC35C1, SLC6A13, SLC7A5, SLC8B1, SLIT1, SMAD6, SMAD9, SMCHD1, SOCS7, SORT1, SP4, SPAG5, SPATA20, SPRYD7, SPTLC1, SRSF3, SSTR1, ST8SIA3, STARD8, STAT5B, STUB1, SYN3,
TAAR3P, TACC1, TACO1, TADA2A, TADA3, TBX4, TBXT, TDRD7, TFB1M, THNSL1, THRA, TIMM9, TMEM176B, TMEM209, TMEM238L, TNFRSF8, TNNT2, TOP3A, TRAF3IP3, TREX1, TROAP, UBE2D2, UBE3A, UNC45A, UQCR10,
VDAC3, VPS53, WAS, WASHC3, WDR4, WNT10B, WWP2, YBX3, ZAP70, ZBTB14, ZBTB48, ZFP64, ZFR2, ZNF197, ZNF24, ZNF282, ZNF292, ZNF324B, ZNF43, ZNF484, ZNF506, ZNF544, ZNF669, ZNF783, ZSCAN12
